# E4F1 (DataSet_04_030)

Organism: Homo sapiens
Source: KnockTF
Method: differential expression after knockdown or knockout of a transcription factor or cofactor; direction is not given

Most changed genes, in the source's order (500):
RASGRP2, FGFBP2, CRHBP, GP6, LAMA2, TNNT3, NRSN1, LRRC43, CC2D2B, HLA-DQB1, ANKRD44, DLEC1, CCNB3, LILRB3, HLA-G, ATP4A, CD300A, ITGAM, COL20A1, COL10A1, GRHL3, ASB16, SULT1C5P, DMC1, IRF7,
TULP2, COL5A1, SPINK5, LECT2, NAT2, CD52, CPEB1, BACH2, SLIT2, STOX2, SEPTIN5, AUTS2, MCTP1, ATP8B5P, PLD5, IYD, DISP2, NAALADL2, DISP3, CEACAM22P, ADH1B, MITF, RNF112, MAP7, POU2AF2,
CCNO, DCHS2, LOC400685, ADAM2, CXCL1, PKIA, TOMM20L, HES7, LOC100289473, B3GNT4, PCDH19, H4C4, KLHDC9, MSH4, RBFOX1, VSX1, TNFSF13B, COL21A1, TGM3, NCAN, FAM194C, MYCN, SLCO1B1, CYP1B1, TRIM55,
COL6A3, COL3A1, FSTL5, CDK5R2, GGN, BEX5, HMX2, LOC100133920, KRTAP2-1, TNFSF12-TNFSF13, PPP2R3A, IPCEF1, HTN1, CPNE9, PTGES, ACE, TRIM7, TWIST2, GAST, SERF1A, MSTN, ABCA12, CPA5, INSIG1, HUS1B,
ELAVL3, HLA-DOA, TGFB2, ABCA9, KLHL4, MAG, ELOVL4, ATP8A2, RAB3C, SAMSN1, GHRL, KIF6, ZNF320, LCE1E, TMEM212, TNFRSF4, LCN8, GPR20, LOC344967, ARHGEF33, SPINK4, OR2B6, DPYSL3, BSPRY, ACVR1C,
HSPA12B, TRPM8, CLCNKA, C1QTNF9B, TRPM2, CPXM2, UGT1A3, TMC4, OBSCN, EGR1, BEX4, MYCT1, PI3, ENAM, PLCB2, FAM124A, SPARCL1, JAM2, DPYSL5, WNT9B, CD200R1, SVEP1, SLC18A2, LDHC, ANKRD33,
PDILT, AQP12B, LHFPL5, FAM66C, OR13A1, ZNF423, FBXW10B, TUSC3, CBFA2T3, PCNX2, CDH10, LAMP3, EDN2, CDHR1, SGSM1, USH1G, CALHM1, ARHGEF35, MAP6D1, SLC25A48, FXYD3, MUC5B, IGSF9B, ISM1, EGR2,
CPNE5, NOSTRIN, FADS6, KCNK7, MAMLD1, RHOV, BTN1A1, PLA2G5, CDC42EP3, COXFA4L3, MYO7B, DNAH12, SLIT3, NAP1L2, ZACN, DNM3, MAGEA2, TNFRSF6B, OCLM, CFAP100, ACY1, IL4I1, ADORA3, OR2A20P, COL6A4P1,
TNFRSF9, PTGS1, WIPF1, RAB33A, HECW2, NOVA1, H1-8, CAPS2, TCF24, CACNA1F, FOS, LOC613038, SOHLH1, LRAT, PAK6, BATF3, ARHGEF4, LTA, SPEF1, ACOT12, GPC5, KCNQ1, GABRR2, GSDMA, AMZ1,
S1PR5, VGLL3, GRIN1, GLYATL1, CELF4, TMOD2, BANK1, FGF18, CST5, NCKAP5, FXYD7, MGAM, AQP4, CALCRL, STAG3, PLCD4, GCM1, FOLR2, HSPA6, LOC441666, PIGY, TMPRSS4, PPIL6, VWA5B2, ARHGAP4,
APC2, GAD1, KCNA6, OASL, SFRP5, KIFBP, SNORA71A, GALNT7, CLDN16, MAGEA8, S100A9, CTNNA2, CSF3, ZNHIT6, CDC42EP5, ALPK3, C7, AQP10, ATP13A4, DSCR9, MSMB, TUBE1, HOXA11, SELE, LIMCH1,
FGF22, LIPE, SEMA5B, RPH3A, POU4F3, ZFHX4, MMP9, IQCH, TFPI2, CAV2, FOLR1, SELPLG, GLI1, IRAG2, RFPL2, ARHGEF6, PLVAP, FUT5, PRR5L, GPR55, THSD1, TLR4, GPR87, FGF2, OSBPL1A,
ADCY10, REN, BOC, ATP6V0D2, INA, SLC22A8, LYPD1, CCDC3, PARP8, SLC5A10, ABI3BP, NTNG1, FCRLB, GPR155, ADAMTS9, PRKCB, KLK2, PDGFD, NRIP3, KLHL38, THBD, MEIOC, HCLS1, C1QL4, HEATR4,
SLIT1, SAMD11, ZAR1L, SYCP2, CGB7, MDS2, C2CD4A, OR2L2, TAS2R13, PSG3, ZNF630, LOC401127, PNMA2, CFHR1, ADH1C, MTRNR2L8, LOC284379, FLJ16779, RIMBP3, DGCR6L, PRKAG2, TAFAZZIN, DNAJB13, ADCY3, CALML6,
HMGCS2, MFAP4, KCTD19, FKTN, RLBP1, TBX4, FPGT-TNNI3K, LYG2, TUBAL3, CDH1, PAX6, UNC5B, INSL3, SEZ6, PTGER1, FAM182A, HHATL, ADRA1D, FAM177B, CAPN8, SKAP1, SYCP2L, PRKCH, SACK1E, CALHM2,
TMEM132B, DRC2, PURG, OLFML1, WAS, STRC, TICAM2, NEURL3, HSD17B3, RAG1, RBM20, IZUMO1, MACROD2, ABCA6, FAM170A, NSD1, APOD, DDX25, SPINT2, KIF1A, USH1C, PCDHGA2, RAB34, TEX14, GFAP,
SPTBN5, PELI2, PLA1A, TLCD3B, LYZL2, PID1, C11orf86, NUDT9, ELMO1, LRRC49, SLC17A4, MAP2, RHOH, FSCN2, OSBPL5, DLGAP3, C10orf95, PREX1, CER1, PTPRD, SLC13A4, SATB1, ECT2L, KLC3, KRT39,
PMEPA1, ZDHHC19, ATP8B4, SPEG, ZCCHC18, SIDT1, SSBP2, CCDC87, MIR130B, ARHGAP8, CNGA1, LOC100288570, ABHD1, ANGPTL1, CPNE6, PPP1R16B, OTOF, KLK14, GJA9, RSAD2, WDR93, CIITA, SSC5D, OR10Q1, STPG3,
CARD11, C16orf46, SUGT1P3, MAFA, IGSF3, CD226, OVOL2, PCDHB4, SLCO6A1, CALY, GSTT2, SLC26A7, LRTM2, P4HTM, CSMD1, CYP39A1, SRI, NKX2-5, SNORA71B, AMOT, MATN2, NCF1, CKMT1A, RMRP, DHDH,
ODAD1, IL33R, ABCA10, CLMB, MAFB, BFSP1, TACR2, WDR7, PTGDS, COL9A1, XG, PACSIN1, SEPTIN12, ACTG2, IHH, HEYL, P2RY6, DPRX, KIF17, LCN15, ENTPD8, LINC03040, LTC4S, LTB, TRANK1
